# Pax6 (DataSet_11_101)

Organism: Mus musculus
Source: KnockTF
Method: differential expression after knockdown or knockout of a transcription factor or cofactor; direction is not given

Most changed genes, in the source's order (500):
Xist, Egr1, Phlda1, Cadps2, Cryge, Col13a1, Steap1, Tgm2, Cx3cl1, Spon2, Hs3st1, Ephx2, Tnc, Lypd2, Islr2, Adra2a, Elovl3, Emp2, Crybb3, Maf, Crygd, Pdgfra, Galnt3, Ky, Rai2,
Or6x1, Ap3b2, Slc15a3, Slc25a26, Osr2, Glrx, Ly96, Srpra, Senp5, Esam, Pax2, Dmrta2, Rdh12, Zfp282, Fat4, Slit2, Antxr1, Sema4a, Rapgef3, Wnt7a, Asb4, Dkk3, Tcea2, Sfrp2, Cyp4v3,
Rprml, Cdc37, Anxa1, Trpm3, Fam110b, Gpr180, Efemp1, Cbl, Syt12, Enpp2, C2, Galm, Tbx3, Nmi, Myocd, Cldn5, Mafb, Arhgap19, Traip, Usp20, Jazf1, Zfand2a, Npr3, Daxx, Ell2,
Ppp1r3c, Frs2, Map3k3, Nars2, Grhpr, Pigq, Lysmd4, Cbln2, Zfp36, Anxa2, Ppp2r2d, Ednrb, Barx2, Prox1, Dpep1, Aldh1a3, 3110070M22Rik, Cib2, Snd1, 2310022A10Rik, Pspc1, Dlx2, Ing2, Aldh1a7, Crygb,
Fdps, Tspan10, Has2, Prr15, Sox2, Isl1, Cmas, H6pd, Med12, Txnl4b, B4galnt1, Stc2, Stard8, Aftph, Ccdc85b, Wdr38, Stx16, Mettl28, Gipc2, Cstb, Tspan33, Kcne5, Wdr82, Thumpd1, Ptpn21,
Sox18, Gpr107, Gstm2, Rin2, Ier3ip1, Acadm, Slc30a5, Mylk, Bnc1, Adamts1, Vash1, Bnipl, Efnb2, Hpca, Zdhhc17, Mab21l1, Col4a5, Plk2, Rai14, Tmem82, Ntrk2, Xlr4a, Glis3, Idh1, Hrc,
Scrn2, Prcp, Ppp6c, Pla2g4a, Slc5a6, Rpa3, Zkscan16, Snai3, Cpt1b, Jag1, Dhodh, Tnnt3, Kctd3, Gaa, Plch1, Sox17, Etv1, Cxcl12, Chrna4, Thbd, Ift88, Sema3a, Fblim1, Arhgap28, Snap29,
Slc33a2, Wdr55, Fancd2, Bahcc1, Mkx, 2510039O18Rik, F2rl3, Rab33b, Stx11, Ahi1, Timm13, Vpreb1a, Strn4, Cyb5b, Enc1, Spag7, Nr1i2, Ephb1, Ptx3, Cish, Neu1, Efnb1, 2510009E07Rik, Angpt2, Zfp93,
Nudcd1, Mmp11, Tex16, Foxq1, Cdc42ep4, Hbegf, Pip4k2a, Pcsk7, Zfp41, Arhgap26, Mest, Tlcd1, Armcx3, Smarca1, Scara3, Hoxa9, Elovl6, Igsf3, Zcchc2, Eapp, Tmc7, Pdrg1, Scd1, Lin54, C2cd2l,
Rap2a, Cxcl14, Gtf2b, St6galnac2, Nub1, Mrps23, Cops8, Mars2, Cngb3, Dok5, Akap12, Nthl1, Tor1aip2, Tm7sf3, Ripk1, Pon2, Dusp14, Zfp595, Lzic, Pex11b, Uba2, H2-T13, Actr3, Arl16, Col6a2,
AI597479, Foxi2, Fv1, Mt3, Tmem115, Maml1, Snap23, Abhd5, Bola3, Mynn, Fibcd1, Adipor1, Gbx2, Slc24a3, Arhgap22, Rab3ip, Gab1, Ecm1, Lman2l, Klhl25, Daam1, Rnf130, Nup42, Pigf, Slc30a1,
Trim68, Rab27a, Rom1, Rab25, Dapk2, Man2a1, Kctd17, Kbtbd7, Fem1a, Sgsm1, Zfp60, Ank, Chst7, Pde4d, Ccdc73, Insig1, Pde1b, Rgs8, Wscd1, Otx1, Rhag, Pam, Fat1, Poll, Tpd52,
App, Plekhb1, Phospho2, Uqcrh, Rfx2, Inpp5e, Zbtb5, Ppil3, Amigo1, Fhod1, Ngfr, Cdc25c, Aacs, Cables1, Pitx3, Tusc1, Gpm6a, Vps11, Gtf2e1, Pepf, Srd5a3, Pex14, Sgpp1, Wee1, Mpi,
Cldn11, Cfl1, Stra6, Fzd2, Ptprg, Tmem54, Idi1, Ncald, Prnp, Ckap4, Il17rb, Rnf113a1, Arih2, Timm44, Creb3, Alcam, Slc6a6, Pla2g12a, Zhx2, Ssx2ip, Six3, Nr2c1, Klhl21, Trib2, Btg1,
Anxa5, Tspyl3, F11r, Gngt2, Lrch1, Olfml1, Klhl22, Cdkn2aip, Wnt9b, Sh2d3c, Nme3, Mxra7, Anxa6, Mthfsd, Ube2c, Srp9, Bcl10, Fbxo38, Snrpa, Hspa2, Syvn1, Ppp1r2, Dpp7, Tmem208, Ptprt,
Ranbp3, Syt5, Gstz1, Disp1, Higd2a, Pgbd1, Trappc2l, Stbd1, Cdk6, Catsper2, Krtap16-3, Fn1, Cpm, Mafg, Abhd14a, Map3k11, Edc4, Ca4, Uxs1, Tapt1, Spg21, Bub3, Spsb4, Mrps10, Sdc4,
Gp5, Ssna1, Zbtb46, Bmp4, Pmvk, Arfip1, Mettl4, Hcfc1r1, Rragc, Yipf1, Zfp768, B4galt1, Btaf1, Cryl1, Ndfip1, Skap2, Insig2, Pla2g6, Cox7a2, Zfp366, Xlr4c, Mrpl54, Tmbim4, Ciapin1, Rps13,
Ndufa2, Tmem14c, Taf5l, Tmod3, Sync, Ankrd26, Arg1, Tmem183a, Tm6sf1, Dstn, Tfb1m, Zc3h12d, Clmn, Alg1, Nudt2, Iqce, Zc3h8, Kif21b, Tmem121, Zbtb8b, Snhg10, Rtn4ip1, Stag2, Zfp92, Chmp5,
Sesn1, Plekha6, Camta1, Rb1, Or10am5, Hectd2, Usp21, Prokr1, Clint1, Il4i1, Rpl22, Pax6, Gmds, Mtf1, Smtn, Aebp1, Pef1, Patl1, Araf, Pik3c2g, Rfx3, Pcbd2, Ebi3, Vav3, Abhd1,
Rpl24, Chsy1, Rell1, Ywhah, Uaca, Gpatch2, Ogfod1, Atp8a1, Msrb2, Ramp2, Socs5, Ift54, Kpna1, Tuft1, Grsf1, Cask, Dnajb14, Etv5, Bahd1, Zfp109, Lyst, Ccdc126, Kpna2, Lss, Nat8l
